Organism: Homo sapiens
Source: Harmonizome dataset Carcinogenome Chemical Perturbation Carcinogenicity Signatures
Set type: small molecule perturbation
Association: gene-small molecule perturbation associations by differential expression of gene following small molecule perturbation
Measurement: gene expression by L1000 assay

Increased expression (81):
COMP, CIAO3, IL1B, SSBP2, AGL, CNPY3, TENT4A, MPC2, C2CD2, PPARG, GRB7, GATA2, TDRD12, DFFA, PIK3CA, ETS1, MOB3B, ZNF804A, ARG2, FBXL7, ANGPTL2, DNMT3A, KLF11, CHST4, DYNC2H1,
TTLL12, PAF1, PLAC1, UVRAG, SMIM5, ANTKMT, DPYD, FGF5, TESK1, PPOX, ADCYAP1, PCLO, SQOR, MKNK1, ZNF215, HOXC5, ZMAT5, KATNIP, NRBP1, RTN2, ZFHX4, PKN1, FUT1, TIMM22, LPAR3,
MMP2, SIRT3, IL25, TRPC4, KANK3, GNAI1, KIT, S100A5, WASHC5, TRIM13, CAMKV, THOC6, RBP4, CTBP2, EMILIN2, RTL8A, TRIB3, LRRC15, PRDM1, KCNG2, MAD1L1, NELL2, TMEM39B, TIMP2, ILKAP,
AAMDC, TFCP2, SCN2A, C5, TIPARP, PDE8B

Decreased expression (78):
OXA1L TNIP1 POLR2I MSN PRPF4 THAP11 GOLT1B CARMIL1 LDHD TOMM20 CLPX UQCR10 SLC31A1 PSMB7 COX6B1 RPL36AL ZDHHC18 EDF1 SRPRB UQCRH HEATR1 YIPF5 EZH2 TMEM208 MLEC
ECD RPL36 POLE3 KRT10 PPP2R3C NDUFA3 MUC7 NCK2 ERGIC2 SRFBP1 ATP6V1G1 EMC7 NAA35 BST2 PDCD5 MRPS33 NNT BASP1 ZNF189 ALG9 FASTKD5 NOL8 FBXW2 ATP1B1 DDX19A
ITPRID2 B2M DNAJA3 SLC22A5 VDAC1 KARS1 TDRD7 CLK4 SCAF8 CDK6 RBM34 LOC128125822 ARL10 DDB2 METRN M6PR PHF2 INTS13 ABITRAM LDHB SPTLC1 PRB4 PMP2 GAPVD1 COX7A2
PPP6C CAPNS1 SNRPF

Gene list: CRCGN015_MCF10A.WT.HP_24H:C02
tryptamine 33.33 um perturbation at 24 h in MCF10A.WT.HP (Carcinogenome)
